Organism: Homo sapiens
Source: Enrichr library RNAseq Automatic GEO Signatures Human
Set type: genes differentially expressed between conditions of a GEO RNA-seq study

Up-regulated or higher (250):
AC002310.11, AC011330.5, AC127070.1, ACAP3, AHSA2P, ANKRD11, AP5Z1, APMAP, ARID1A, ASCC2, ASPSCR1, ATF3, ATF5, ATP6V0B, ATP6V0C, ATP9A, AURKAIP1, B3GALT6, BAHCC1, BASP1, BCAP31, C12orf57, CABYR, CALCB, CASZ1,
CCDC106, CD276, CDIPT, CDK11A, CDK11B, CDKN1B, CDKN2C, CELSR1, CELSR2, CELSR3, CEP250, CH17-431G21.1, CHCHD2, CHD5, CLCN7, CLPTM1L, CLSTN1, CLU, COMT, CREBBP, CRIP2, CRMP1, CROCCP2, CTDP1, CYBC1,
CYP26B1, DCAF7, DDOST, DGCR6L, DHDDS, DOK4, DPH2, DTX3, DUSP6, E2F2, EEF1A2, EFHD2, EFR3B, EML6, ENC1, ENO1, ENO2, EPHB2, EPN1, ETV5, FAAP20, FAM234A, FBF1, FLNA, FN1,
FOSL2, FZD1, G3BP2, G6PC3, GARIN5A, GET4, GPR179, GPX3, GRN, GTF2IP13, H1-0, H1-2, H2AC19, H2BC12, H2BC20P, H2BC21, H3C14, H3C15, H4C14, H4C15, H6PD, HCFC1, HDAC5, HEXA, HEXIM1,
HGS, HIPK1, HMGN2, HMOX1, HSPB1, ID1, IGFBP5, IKBKG, INA, INKA2, IRAG1, IRF2BPL, ITPR1, JAG1, KAZN, KCNC3, KCNC4, KIAA0319L, KICS2, KIF1A, LAMB2, LAMP1, LGALS3, LGALS3BP, LIMD2,
LMCD1, LMF2, LRRC45, LRRC59, LTBP1, LY6G6D, MACF1, MANBA, MAST2, MFGE8, MIB2, MICAL3, MIF, MN1, MPP2, MST1, MT2A, MTRNR2L1, MTRNR2L12, MTRNR2L8, MUL1, MUTYH, MXRA7, MYH14, MYH9,
MYO10, NAGLU, NCOR2, NEO1, NFE2L1, NFYC, NXPH4, NYNRIN, OSBPL7, OTUD7B, PAN2, PAQR4, PCDHGC3, PCYOX1L, PDIA4, PDZRN3, PGD, PIK3R3, PKD1P1, PKD1P6, PLA2G6, PLAT, PLCG1, PLEKHM1P1, PLXNB2,
PMAIP1, PPT1, PRAC2, PRKCA, PRXL2B, PTMS, PYGB, RAB3C, RABEP2, RBCK1, RERE, RIMKLA, RND2, RNF157, RNF43, RP11-1212A22.1, RP11-206L10.2, RPS19BP1, RPS6KL1, RPTOR, SCAF1, SCAMP5, SCNN1D, SDF4, SDK1,
SELENOM, SEMA6A, SERPINH1, SEZ6L2, SF3B4, SIRT7, SLC12A4, SLC1A4, SLC2A11, SLC2A3P1, SLC38A10, SLC43A2, SLC7A8, SPARC, SPNS1, SPRED2, STK40, STMN3, STX1B, TAGLN2, TANGO2, TBC1D5, TEDC2, TEPSIN, TIMP2,
TLN2, TMEM132E, TMEM179, TMEM184B, TNFRSF12A, TNRC18, TRIO, TTL, TUBA1A, TUBB6, USP11, VPS16, WDR90, YDJC, ZDHHC12, ZFHX3, ZMAT1, ZNF219, ZNF593, ZNF629, ZNF646, ZNF711, ZNF747, ZNF853, ZSCAN18

Down-regulated or lower (250):
KHSRP CA2 RNF150 NAA15 CHTOP SLC7A2 PDCD11 CKS1B NUS1 SMC4 HERPUD1 SNAI2 ERCC6L SETD5 MTHFD1L ELOVL2 RPL27A HNRNPA3 GJA1 USP24 DARS2 OAT DOCK7 DNA2 API5
EEF1A1 KIAA0408 AFDN CLGN NONO PSPC1 RP6-24A23.6 NUSAP1 SACS AMOT ATP6V1B2 PABPC1 FH KHDC4 OLA1 RPS18 AP3M1 TTC3 COX15 ZNF503 SLIT2 SLC25A37 EIF4EBP2 IFIH1 TWIST2
DFFA HMGN1 POLH DCPH1 TNKS2 ADAR UBE2D3 LRATD2 PATJ ALDH1A2 SNX12 CUTC ZFAND1 SMS ELMOD2 ERLIN1 DYNC2H1 LRRC75A RPS11 HSPA8 TEX15 CPOX KIF11 SETD7 EEF1G
NUCLEOLIN GTF2E2 RBBP7 SCOC TPR RPL7 SRPK1 UCHL5 CELF2 PDHA1 ATG4C EEF1AKMT2 ALDH18A1 GPR50 SEC24C RPL22L1 HSPA5 GNL3 KIF4A EIF4A1 UBE2G1 COL14A1 CHCHD1 HERC2P2 NEFM
TCEANC2 ACAD11 ACAT1 PPP2R2C TICAM1 PLRG1 ABCE1 RPS12 WASHC2C VDAC2 PSD3 RPL26 SFRP1 TXN CBS KPNA5 MMADHC MAGED1 AHCTF1 SPINT2 GLO1 NOAZFP IDE RBM8A E2F5
NPM1 DMKN HOOK1 RPS3A ITGA8 SLC7A11 PCNP H3-3A PIP5K1A SNX27 UBAP2L PRKX SMC3 NUP58 ENSA ZIC3 EIF3E CYFIP1 EDA2R EIF4A2 USP1 MYC MAP7D2 MYSM1 SEC31B
BUB1B PPA1 GLUD1 BAG2 DNAJB1 SF3B6 HSPD1 OGT MARCHF5 ANP32E HSPA1B CDC42SE1 KIFBP URI1 YIPF6 GOLPH3L VPS26A MCL1 ME1 RPL10A FOXC1 ATP5MC3 RPS24 PSMD4 PDIA3
RBM3 MMS19 CALR NEBL RPS13 PCDH10 PCMT1 RABGGTB SCML1 PPP2R2A GART ESD IARS2 PRPS2 SSB MICU2 GATAD2B HDAC1 PRPF40A RPS27 GSR ELF2 MARCKSL1 EIF3A NEK1
PCGF6 FRA10AC1 LDHA MLLT11 TCP1 PSMB4 ANXA7 PPP3CB DDX50 MCM4 HNRNPF ATP8B2 SEPTIN2 GMPS RAB33B PRDX3 BMP2 CKAP5 DDX21 CHD1L HMGB2 PSMA1 PCM1 HINT3 EYA3
INTS8 ETFDH MIS12 RPL24 MRPS21 PPIF PGAM1 CKMT1A PRKAB2 C4orf46 HBS1L POLR3A FOSB TM9SF3 CNNM1 SRP9 C1QBP SPCS3 RPS25 SAR1A CKMT1B HELLS UBE3A ILF2 CDK1

Set: Smug1 Knock-Out Crispr Cas9 GSE145210 1
Study: GSE145210
